Organism: Homo sapiens
Source: Enrichr library LINCS L1000 Chem Pert
Set type: genes differentially expressed after treatment with a drug or compound
Resource: https://clue.io/

Up-regulated or higher (31):
RECQL, PEG3, TRAPPC6A, MFAP5, TCF7L2, CCND1, AHCY, CELF2, NUPR1, LSM5, RCN1, PRKACB, TMEM97, POSTN, PAN2, CXCL3, RSL1D1, CXCL2, MT1F, RAMP1, SOD2, TCTN1, TMEM176B, SLC39A8, LIMS1,
MMP7, MAPKAPK5, FAR2, TMEM176A, HEBP1, CCL20

Down-regulated or lower (68):
TENT5C, TMEM255A, SC5D, WLS, FABP4, PTPRZ1, AZGP1, SCPEP1, JMJD6, KLF2, AQP3, FN1, NES, GLRX, BLNK, PRKAG2, PIGB, RNASE3, CD55, SMAD3, S100A11, TCN1, LRP10, GSTA1, ANXA3,
MS4A3, CEACAM6, CRYBG1, RGCC, MSMB, CHIC2, GPX3, PFKFB3, MCL1, HILPDA, INAVA, MATN2, EZR, ATP6V1D, HOXC10, TCF4, KLK6, CITED2, KRT13, NR1H2, S100A12, G0S2, TRIM2, MEIS2, IPO13,
ARG1, KRT14, HOXC6, TP63, DHRS3, ADCY1, IGFBP5, LGALS3, RNASE1, EGFR, KRT4, CSGALNACT1, PLP1, AUTS2, DENND1B, KYNU, SASH1, VEGFA

Set: LJP007 HT29 24H-PHA-767491-3.33
